Organism: Homo sapiens
Source: Enrichr library Proteomics Drug Atlas 2023
Set type: proteins whose abundance changes after treatment with a compound
Resource: https://www.nature.com/articles/s41587-022-01539-0

Up-regulated or higher (146):
- TCF7 (transcription factor 7)
- MROH6 (maestro heat like repeat family member 6)
- EME1 (essential meiotic structure-specific endonuclease 1)
- MTSS2 (MTSS I-BAR domain containing 2)
- HBA1 (hemoglobin subunit alpha 1)
- SPC24 (SPC24 component of NDC80 kinetochore complex)
- ARHGAP39 (Rho GTPase activating protein 39)
- ATF6B (activating transcription factor 6 beta)
- SREBF2 (sterol regulatory element binding transcription factor 2)
- SGSH (N-sulfoglucosamine sulfohydrolase)
- CENPT (centromere protein T)
- ADAM11 (ADAM metallopeptidase domain 11)
- ZBTB41 (zinc finger and BTB domain containing 41)
- ZBTB17 (zinc finger and BTB domain containing 17)
- FIZ1 (FLT3 interacting zinc finger 1)
- FBXL3 (F-box and leucine rich repeat protein 3)
- MFGE8 (milk fat globule EGF and factor V/VIII domain containing)
- CACNA1A (calcium voltage-gated channel subunit alpha1 A)
- PRXL2C (peroxiredoxin like 2C)
- TRIM7 (tripartite motif containing 7)
- PALB2 (partner and localizer of BRCA2)
- SLC30A6 (solute carrier family 30 member 6)
- HOXB7 (homeobox B7)
- ACSL4 (acyl-CoA synthetase long chain family member 4)
- VPS37B (VPS37B subunit of ESCRT-I)
- BOK (BCL2 family apoptosis regulator BOK)
- RAP1B (RAP1B, member of RAS oncogene family)
- ABCA13 (ATP binding cassette subfamily A member 13)
- ELFN1 (extracellular leucine rich repeat and fibronectin type III domain containing 1)
- SLC7A2 (solute carrier family 7 member 2)
- TMCO4 (transmembrane and coiled-coil domains 4)
- ZKSCAN2 (zinc finger with KRAB and SCAN domains 2)
- ODC1 (ornithine decarboxylase 1)
- GAS2L3 (growth arrest specific 2 like 3)
- IQCJ-SCHIP1 (IQCJ-SCHIP1 readthrough)
- ZNF696 (zinc finger protein 696)
- SMIM19 (small integral membrane protein 19)
- CCSAP (centriole, cilia and spindle associated protein)
- DGKD (diacylglycerol kinase delta)
- SPIN2B (spindlin family member 2B)
- F5 (coagulation factor V)
- TNS2 (tensin 2)
- UTP14C (UTP14C small subunit processome component)
- MBP (myelin basic protein)
- HCFC2 (host cell factor C2)
- NIPA1 (NIPA magnesium transporter 1)
- CLK4 (CDC like kinase 4)
- BAIAP2 (BAR/IMD domain containing adaptor protein 2)
- POLR3H (RNA polymerase III subunit H)
- ZNF580 (zinc finger protein 580)
- TRPM7 (transient receptor potential cation channel subfamily M member 7)
- ENO1 (enolase 1)
- AHR (aryl hydrocarbon receptor)
- SLC25A23 (solute carrier family 25 member 23)
- PRPF40B (pre-mRNA processing factor 40B)
- MPHOSPH9 (M-phase phosphoprotein 9)
- AMD1 (adenosylmethionine decarboxylase 1)
- METTL25 (methyltransferase like 25)
- TTC14 (tetratricopeptide repeat domain 14)
- BCLAF3 (BCLAF1 and THRAP3 family member 3)
- COMMD3-BMI1 (COMMD3-BMI1 readthrough)
- WDR83 (WD repeat domain 83)
- STK17B (serine/threonine kinase 17b)
- FRS2 (fibroblast growth factor receptor substrate 2)
- RBX1 (ring-box 1)
- TTLL4 (tubulin tyrosine ligase like 4)
- AHI1 (Abelson helper integration site 1)
- ARG2 (arginase 2)
- PACRGL (parkin coregulated like)
- KLHL27 (kelch like family member 27)
- CCPG1 (cell cycle progression 1)
- AKR1C3 (aldo-keto reductase family 1 member C3)
- DNLZ (DNL-type zinc finger)
- SCAP (SREBF chaperone)
- SYDE1 (synapse defective Rho GTPase activating protein 1)
- APOE (apolipoprotein E)
- S100PBP (S100P binding protein)
- ZNF483 (zinc finger protein 483)
- STYX (serine/threonine/tyrosine interacting protein)
- AEN (apoptosis enhancing nuclease)
- PAQR7 (progestin and adipoQ receptor family member 7)
- TCIRG1 (T cell immune regulator 1, ATPase H+ transporting V0 subunit a3)
- SLC6A8 (solute carrier family 6 member 8)
- NFKBIL1 (NFKB inhibitor like 1)
- STX1A (syntaxin 1A)
- MCPH1 (microcephalin 1)
- FOXRED2 (FAD dependent oxidoreductase domain containing 2)
- RFWD3 (ring finger and WD repeat domain 3)
- ATG4A (autophagy related 4A cysteine peptidase)
- GEN1 (GEN1 structure-specific endonuclease)
- PARP16 (poly(ADP-ribose) polymerase family member 16)
- ZNF100 (zinc finger protein 100)
- EXPH5 (exophilin 5)
- DEPDC1 (DEP domain containing 1)
- DUS4L (dihydrouridine synthase 4 like)
- GGACT (gamma-glutamylamine cyclotransferase)
- ATG13 (autophagy related 13)
- MCM9 (minichromosome maintenance 9 homologous recombination repair factor)
- PHF1 (PHD finger protein 1)
- TMEM184A (transmembrane protein 184A)
- ARHGAP11A (Rho GTPase activating protein 11A)
- ELK3 (ETS transcription factor ELK3)
- WSB1 (WD repeat and SOCS box containing 1)
- AZIN1 (antizyme inhibitor 1)
- ERICH5 (glutamate rich 5)
- RFFL (ring finger and FYVE like domain containing E3 ubiquitin protein ligase)
- DNAJB5 (DnaJ heat shock protein family (Hsp40) member B5)
- TMEM222 (transmembrane protein 222)
- EVI5L (ecotropic viral integration site 5 like)
- TMEM39A (transmembrane protein 39A)
- PARPBP (PARP1 binding protein)
- NLRX1 (NLR family member X1)
- HOXB9 (homeobox B9)
- TMOD2 (tropomodulin 2)
- BID (BH3 interacting domain death agonist)
- TRMO (tRNA methyltransferase O)
- PACSIN1 (protein kinase C and casein kinase substrate in neurons 1)
- SRD5A3 (steroid 5 alpha-reductase 3)
- TCEANC2 (transcription elongation factor A N-terminal and central domain containing 2)
- RGN (regucalcin)
- FAM133A (family with sequence similarity 133 member A)
- WHR1 (winged helix repair factor 1)
- TFAP2C (transcription factor AP-2 gamma)
- TTC13 (tetratricopeptide repeat domain 13)
- TGFB1 (transforming growth factor beta 1)
- CYB5A (cytochrome b5 type A)
- ODF2 (outer dense fiber of sperm tails 2)
- DONSON (DNA replication fork stabilization factor DONSON)
- RNF145 (ring finger protein 145)
- INO80D (INO80 complex subunit D)
- TMEM39B (transmembrane protein 39B)
- CFAP410 (cilia and flagella associated protein 410)
- PPM1H (protein phosphatase, Mg2+/Mn2+ dependent 1H)
- ZNF496 (zinc finger protein 496)
- LAPTM4A (lysosomal protein transmembrane 4 alpha)
- CCDC77 (coiled-coil domain containing 77)
- ZNF675 (zinc finger protein 675)
- RCE1 (Ras converting CAAX endopeptidase 1)
- BBS7 (Bardet-Biedl syndrome 7)
- PRKAA2 (protein kinase AMP-activated catalytic subunit alpha 2)
- MIEF1 (mitochondrial elongation factor 1)
- ALOXE3 (arachidonate epidermal lipoxygenase 3)
- TSPAN3 (tetraspanin 3)
- TM2D3 (TM2 domain containing 3)
- KIAA0753 (KIAA0753)
- PPP1R15B (protein phosphatase 1 regulatory subunit 15B)

Down-regulated or lower (149):
TP73, RDH10, ADM, TINAGL1, S100A2, ELF3, RETSAT, ADIRF, UVRAG, EFCAB14, CLDN3, MYL9, LGALS1, SUPT7L, FAM53C, TBC1D16, ST3GAL6, TRAF3IP2, HHEX, JCAD, ADGRF1, TOB1, NOTCH3, ERH, SMCR8,
GFOD2, MTRF1L, ZNF525, RALGAPA2, CEP57, TMEM208, ALDH1A2, ZFP90, SEZ6L2, BANF1, DHRS3, CASKIN1, S100A14, CPEB2, DALRD3, PLXNA3, IRAK2, TRIM14, SYNJ1, HPCAL1, HSH2D, SEMA3B, PFDN5, LTBP3, HERC3,
MTHFR, CLN8, CRLF1, COX5A, PDRG1, PAIP2, CCNG1, TPM1, SLC1A4, CASZ1, FAM219A, CYP24A1, RASSF3, PCMTD2, POLH, CCDC73, ZNF865, ZNF814, EPB41L1, AZGP1, VGF, PIK3AP1, YAP1, SNCG, PKN3,
GRK5, TROAP, MIEN1, TSPYL2, S100A6, KIAA0825, SRI, DLG1, ASB1, BLOC1S2, RAB37, TOX2, CUTA, VPS37A, IGFBP6, ATF3, FXN, TRMT44, CAPN6, PLEKHA3, RAPGEF2, VPS13A, DEPDC5, CECR2, TIMM10B,
PSMB10, MOCS2, USP20, MED29, ATG2A, ALDH1A3, NR1D2, SYTL1, EPHX4, HIVEP1, RGL2, DCLRE1A, PEA15, WNT10B, XTBD1, FBXL15, CIC, FUT1, WSB2, EEPD1, ZBED4, GDF15, SNTB1, OSCP1, CCDC110,
MSX1, GM2A, DERPC, TESC, IFFO1, MIB2, PHLDA3, UBE3B, VCAN, EPN3, RNF220, GRAMD4, PEX19, THEMIS2, CCDC9B, IFT57, FBXL14, EXT1, SLC1A5, CRIM1, RHOD, CIAO2B, RWDD2A, VSIR

Set: GSK2578215
